Gene list: Striatum RNA M53 Module (Palevioletred3) PMID26900923
Species: Mus musculus
Database: Enrichr library HDSigDB Mouse 2021
Study: PMID:26900923
Set type: gene signatures collected for Huntington's disease research
Resource: https://www.hdinhd.org/

Genes (71):
- Olfml1 (olfactomedin-like 1)
- Nab1 (Ngfi-A binding protein 1)
- Sack1h (scaffolding CK1 anchoring protein H)
- Ppfibp2 (PTPRF interacting protein, binding protein 2 (liprin beta 2))
- Aebp1 (AE binding protein 1)
- St3gal6 (ST3 beta-galactoside alpha-2,3-sialyltransferase 6)
- Dpy19l1 (dpy-19 like C-mannosyltransferase 1)
- Cat (catalase)
- Adamts1 (ADAM metallopeptidase with thrombospondin type 1 motif 1)
- Rnls (renalase, FAD-dependent amine oxidase)
- Cldnd1 (claudin domain containing 1)
- Tlr3 (toll-like receptor 3)
- Rffl (ring finger and FYVE like domain containing protein)
- Lap3 (leucine aminopeptidase 3)
- Bpgm (2,3-bisphosphoglycerate mutase)
- Cald1 (caldesmon 1)
- Golga7 (golgin A7)
- Slc16a1 (solute carrier family 16 (monocarboxylic acid transporters), member 1)
- Prr5l (proline rich 5 like)
- Paics (phosphoribosylaminoimidazole carboxylase, phosphoribosylaminoribosylaminoimidazole, succinocarboxamide synthetase)
- Dll4 (delta like canonical Notch ligand 4)
- Stxbp3 (syntaxin binding protein 3)
- Shtn1 (shootin 1)
- Sec11c (SEC11 homolog C, signal peptidase complex subunit)
- Ccdc163 (coiled-coil domain containing 163)
- Plekho2 (pleckstrin homology domain containing O2)
- Aif1l (allograft inflammatory factor 1-like)
- Amotl2 (angiomotin-like 2)
- Bnip3l (BCL2/adenovirus E1B interacting protein 3-like)
- Rftn2 (raftlin family member 2)
- Tpmt (thiopurine methyltransferase)
- Ctso (cathepsin O)
- Frmd5 (FERM domain containing 5)
- Rdh5 (retinol dehydrogenase 5)
- Enpp2 (ectonucleotide pyrophosphatase/phosphodiesterase 2)
- Slc15a3 (solute carrier family 15, member 3)
- Fut2b (fucosyltransferase 2B)
- Wipi1 (WD repeat domain, phosphoinositide interacting 1)
- Hhex (hematopoietically expressed homeobox)
- Pex2 (peroxisomal biogenesis factor 2)
- Cd9 (CD9 antigen)
- Rapgef4 (Rap guanine nucleotide exchange factor (GEF) 4)
- Rnf13 (ring finger protein 13)
- Sspn (sarcospan)
- Col9a1 (collagen, type IX, alpha 1)
- Elovl7 (ELOVL fatty acid elongase 7)
- Hadh (hydroxyacyl-Coenzyme A dehydrogenase)
- Spaar (small regulatory polypeptide of amino acid response)
- Acadl (acyl-Coenzyme A dehydrogenase, long-chain)
- Magt1 (magnesium transporter 1)
- Ninj2 (ninjurin 2)
- Svip (small VCP/p97-interacting protein)
- Nmrk1 (nicotinamide riboside kinase 1)
- Abhd5 (abhydrolase domain containing 5)
- Piga (phosphatidylinositol glycan anchor biosynthesis, class A)
- Mmp2 (matrix metallopeptidase 2)
- Slc22a8 (solute carrier family 22 (organic anion transporter), member 8)
- S100a16 (S100 calcium binding protein A16)
- Aldh9a1 (aldehyde dehydrogenase 9, subfamily A1)
- Septin2 (septin 2)
- Efna1 (ephrin A1)
- Ccdc190 (coiled-coil domain containing 190)
- Pros1 (protein S (alpha))
- Cerox1 (cytoplasmic endogenous regulator of oxidative phosphorylation 1)
- Mboat1 (membrane bound O-acyltransferase domain containing 1)
- Gprc5c (G protein-coupled receptor, family C, group 5, member C)
- Trim36 (tripartite motif-containing 36)
- Apobec1 (apolipoprotein B mRNA editing enzyme, catalytic polypeptide 1)
- Prps2 (phosphoribosyl pyrophosphate synthetase 2)
- Il11 (interleukin 11)
- Krcc1 (lysine-rich coiled-coil 1)
